Gene list: Liver RNA M37 Module (Skyblue3) PMID26900923
Species: Homo sapiens
Database: Enrichr library HDSigDB Human 2021
Study: PMID:26900923
Set type: gene signatures collected for Huntington's disease research
Resource: https://www.hdinhd.org/

Genes (673):
ABCD2, ACVR1B, ACVR2B, ADAMTS6, ADORA1, AGBL5, AGFG2, ALG13, AMZ2, ANGPTL8, ANKLE2, ANKRD55, ANKS4B, AP4M1, AP5M1, APOLD1, APPL2, ARHGAP12, ARHGAP18, ARHGAP29, ARHGEF1, ARHGEF40, ARID5A, ARL15, ARL8A,
ARMC10, ARNT, ARRDC3, ASB14, ASB3, ASB7, ASXL1, ATAD5, ATF2, ATF4, ATG2A, ATP6V1B2, ATXN7L1, AVL9, BAHD1, BCL10, BCL2L2, BCL7A, BCLAF1, BID, BIN3, BIRC3, BIVM, BMF, BRDT,
BTBD8, CABLES1, CAMK2G, CARD10, CARM1, CARNS1, CASP9, CBX2, CBX4, CBX7, CCDC14, CCDC146, CCDC28A, CCDC32, CCDC6, CCDC69, CCDC9, CCN1, CCNK, CD46, CDAN1, CDC14B, CDC14C, CDC42EP5, CDK4,
CDKL1, CDKN1B, CDKN2AIP, CDT1, CEBPA, CENPQ, CEP131, CEP57, CEP57L1, CEP70, CEP72, CHMP2B, CHPF2, CIMIP2B, CIRBP, CIRSR, CLCC1, CLCF1, CLDN14, CLEC2D, CLN5, CNNM2, CPSF4, CRB3, CREBRF,
CREBZF, CRHR2, CRTC2, CRYZL1, CSNK1G1, CSRNP1, CTBS, CTDSPL, CWF19L2, CXXC5, CYLD, DAXX, DAZAP2, DBR1, DCAF15, DCLK3, DCSTAMP, DDX11, DDX11L8, DDX12P, DDX52, DEGS1, DENND1A, DENND3, DEPDC7,
DGUOK, DHTKD1, DIPK1A, DIXDC1, DLG3, DNAJB5, DNAJC27, DNM2, DNM3, DOCK7, DOLPP1, DUSP22, DYRK1B, DZIP1, EBF1, EDC3, EEPD1, EHBP1, EHMT2, EIF2AK4, ELL, ENPP3, ERCC4, ERF, ERICH1,
ESYT3, EXTL2, F3, FAHD1, FAM13A, FAM204A, FAM221A, FAM241A, FANCF, FBXL3, FBXL8, FBXO11, FBXO21, FBXO32, FBXO8, FBXW10, FBXW10B, FGFR3, FIGN, FIGNL2, FIZ1, FKBP15, FLVCR2, FN3K, FOXA2,
FOXQ1, FRAT1, FRAT2, FUNDC2, FZD5, FZD6, FZD8, GABPB1, GGNBP2, GLMN, GNPNAT1, GOLGA2, GPATCH1, GPR146, GPR157, GPR162, GPR19, GPR75-ASB3, GPRC5C, GREB1L, GRIP2, GSE1, HACE1, HAMP, HAUS2,
HAUS6, HBEGF, HBP1, HECTD3, HERC3, HERC4, HES1, HIC2, HMGB2, HNRNPA0, HNRNPD, HNRNPL, HPS4, HS1BP3, HSDL1, HYAL2, ID1, ID2, ID3, ID4, IER2, IFFO1, IFNAR1, IFNAR2, IFNGR2,
IFT46, IHH, IKZF4, IL15, ING5, INPP5K, INSIG1, IPMK, IQCB1, IQCE, IREB2, IRF1, IRF5, IRGM, ITPRIPL1, JMJD4, JPH1, JUNB, KANK2, KANTR, KBTBD13, KCNJ8, KCNRG, KCTD9, KDM3A,
KDM3B, KDM4C, KDM6B, KDM7A, KIAA0040, KIAA0319, KIAA0586, KIAA1217, KICS2, KIF18A, KIF24, KIN, KLF10, KLF11, KLF6, KLF9, KLHDC2, KLHDC7A, KLHL24, KMT5B, KNG1, KRABD3, KREMEN1, KTN1, LCMT2,
LDLR, LGR4, LIPT2, LMBR1L, LMNB1, LNPK, LONRF3, LPAR6, LPCAT3, LRATD1, LRATD2, LRCH1, LRIF1, LRIG2, LRIG3, LRRC42, LRRC4C, LRRC8E, LSM10, LZTS1, MAFK, MALT1, MANEA, MAP3K1, MAP3K14,
MAP3K21, MAPK9, MAPKAPK3, MARVELD2, MASTL, MAT2B, MB21D2, MBIP, MBLAC2, MCPH1, MED31, METTL25, MEX3D, MID1IP1, MIDN, MIIP, MINDY2, MIOS, MIPOL1, MIRLET7B, MIS18A, MKRN2, MKRN3, MLLT6, MMS19,
MN1, MNMIP1, MNT, MOB3A, MOSPD1, MOV10, MPLKIP, MSH2, MSI2, MST1R, MTFMT, MTMR14, MTX3, MUTYH, MXD1, MYORG, NAB2, NAF1, NAT1, NAT2, NAV2, NDST2, NEIL2, NEMP1, NEMP2,
NEU1, NFE2, NFIA, NFYB, NKX2-6, NLRC5, NODAL, NOPCHAP1, NQO2, NR1D1, NR2F1, NR2F2, NR3C1, NR4A1, NSMAF, NUFIP1, NUP88, ODF2, OGFRL1, ORC6, ORMDL1, P2RX4, PABIR2, PCBP4, PCGF1,
PCMTD2, PCNT, PDCD2L, PDE4B, PDE4D, PELI3, PHF10, PHKA2, PHLDA1, PIAS3, PIAS4, PIBF1, PIGC, PIGN, PIK3C3, PIM1, PIP4K2C, PIP4P1, PKD1L2, PLD2, PLD6, PLEKHA5, PLEKHG5, PLEKHG6, PLEKHH3,
PLIN3, PLPPR3, PMS1, PNISR, POC5, POLG, POLR1F, POLR2H, POLR3A, POU6F1, PPARGC1B, PPIA, PPIG, PRIMPOL, PRKAB1, PRLR, PRPF39, PRPF40B, PRR12, PRR36, PRR5, PRSS8, PTBP1, PTPN3, PTPRE,
PVR, PWWP2A, PXDC1, PZP, R3HDML, RAB33B, RAB40C, RAD50, RALB, RARA, RASL11B, RASSF5, RASSF6, RASSF7, RB1, RBM17, RBM20, RBM22, RBMX2, RBPJ, RCL1, RCOR3, RELL1, RETREG1, RFC3,
RFC5, RFWD3, RFX3, RFX5, RHBDF2, RHOBTB2, RHOBTB3, RICTOR, RIT1, RNF114, RNF125, RNF14, RNF152, RNF186, RNF220, RNF38, RNF6, RNLS, RNPC3, RPA2, RPS6KA5, RRM2B, RTN4, RTN4R, RUFY2,
RUFY3, SAP130, SASH1, SAT1, SCAI, SEMA3B, SEMA4B, SENP7, SEPTIN10, SEPTIN6, SERAC1, SERPINB8, SERTAD3, SESN1, SETDB1, SETX, SFT2D3, SGMS2, SH2D4A, SH3BP2, SH3YL1, SIAH1, SIPA1L3, SLC13A2, SLC14A1,
SLC22A5, SLC23A2, SLC2A1, SLC35D1, SLC35F5, SLC38A7, SLC44A1, SLC4A10, SLC75A1, SLF1, SLU7, SLX1A, SLX1B, SMAD1, SMAD6, SMAD7, SMAP2, SMNDC1, SNAPC2, SNX4, SOCS2, SOX5, SP1, SP2, SP4,
SP5, SPATA31F3, SPATA7, SPG21, SPRN, SRPK2, SRPK3, SRSF5, SSH3, STAG1, STAM2, STEAP2, STX17, STXBP3, SUN1, SUN2, SUV39H1, TADA1, TAF5, TASOR2, TBC1D10A, TBC1D23, TBC1D30, TBK1, TBL1XR1,
TCEANC, TCF19, TCF3, TDP2, TENT2, TET2, TFAP4, TFDP2, THPO, THSD1, THUMPD2, TIFA, TIGD2, TIPE3, TIPIN, TLR5, TM4SF1, TMEM167B, TMEM168, TMEM184A, TMEM269, TMEM51, TMEM53, TMEM60, TMEM87B,
TMTC1, TNFRSF18, TNFRSF1A, TNFSF15, TNIP2, TNRC6A, TNS2, TOB1, TOM1, TONSL, TOR1AIP2, TPRKB, TRAFD1, TRAPPC4, TREX1, TRIB3, TRIM62, TSC1, TSPYL1, TSPYL6, TTC14, TUBE1, TXK, TXNRD3, U2SURP,
UBE2H, UBE4B, UBTF, UNC93A, UPF3B, USF1, USP30, USP49, UTP14A, UTP14C, VAMP1, VPS26C, VRK2, VSTM5, WASH2P, WASH3P, WASH4P, WASH6P, WASHC1, WASHC2A, WASHC2C, WDR59, WIPF2, XKRX, XPC,
XRCC3, YEATS4, ZBTB10, ZBTB22, ZBTB25, ZC3H6, ZDHHC13, ZDHHC24, ZFAND2B, ZFAND5, ZFP2, ZFP28, ZMYM3, ZNF107, ZNF143, ZNF169, ZNF208, ZNF212, ZNF266, ZNF267, ZNF275, ZNF277, ZNF280C, ZNF280D, ZNF292,
ZNF316, ZNF317, ZNF395, ZNF467, ZNF493, ZNF496, ZNF512B, ZNF526, ZNF561, ZNF562, ZNF600, ZNF608, ZNF655, ZNF667, ZNF729, ZNF768, ZNF878, ZNF880, ZNF91, ZNF99, ZSCAN2, ZSWIM4, ZUP1
